Gene set: LJP006 HS578T 3H-AT-7519-0.37
Species: Homo sapiens
Database: Enrichr library LINCS L1000 Chem Pert
Set type: genes differentially expressed after treatment with a drug or compound
Resource: https://clue.io/

Up-regulated or higher (45):
KDELR2 ANP32E CEACAM6 WFDC2 LAMP3 LCN2 MAB21L2 COL6A3 PAPSS1 LTA4H CHMP4A MMP8 SGCB SLC39A8 CFB HP FBXO11 SULT1C2 HACD1 PDLIM1 GPX3 GALNT1 OLFM4 STOM GNB5
FKBP14 CCL20 LAPTM4B TNNC1 SERPINE2 PHKB LGALS3BP SLC37A4 TMEM106B PCOLCE2 CD59 CD24 ASAH1 HSD17B4 TBX2 LPL CEACAM1 RRAGD CILP ALOX5

Down-regulated or lower (100):
- KLF4 (KLF transcription factor 4)
- SLC5A3 (solute carrier family 5 member 3)
- SULF1 (sulfatase 1)
- FOXG1 (forkhead box G1)
- HMOX1 (heme oxygenase 1)
- JUN (Jun proto-oncogene, AP-1 transcription factor subunit)
- F2RL1 (F2R like trypsin receptor 1)
- ZNF232 (zinc finger protein 232)
- MYC (MYC proto-oncogene, bHLH transcription factor)
- SERTAD2 (SERTA domain containing 2)
- TLE4 (TLE family member 4, transcriptional corepressor)
- SPP1 (secreted phosphoprotein 1)
- TGFBR3 (transforming growth factor beta receptor 3)
- CDK5R1 (cyclin dependent kinase 5 regulatory subunit 1)
- TFAP2A (transcription factor AP-2 alpha)
- SLC38A2 (solute carrier family 38 member 2)
- DUSP6 (dual specificity phosphatase 6)
- IER3 (immediate early response 3)
- PROM1 (prominin 1)
- SGK1 (serum/glucocorticoid regulated kinase 1)
- CDKN1B (cyclin dependent kinase inhibitor 1B)
- DNAJB1 (DnaJ heat shock protein family (Hsp40) member B1)
- KAT6A (lysine acetyltransferase 6A)
- PMAIP1 (phorbol-12-myristate-13-acetate-induced protein 1)
- CRIP1 (cysteine rich protein 1)
- CHIC2 (cysteine rich hydrophobic domain 2)
- KLF2 (KLF transcription factor 2)
- NRN1 (neuritin 1)
- INSIG1 (insulin induced gene 1)
- TRAF4 (TNF receptor associated factor 4)
- NFKBIA (NFKB inhibitor alpha)
- RRAS2 (RAS related 2)
- DEPP1 (DEPP autophagy regulator 1)
- MTERF3 (mitochondrial transcription termination factor 3)
- ADM (adrenomedullin)
- HERPUD1 (homocysteine inducible ER protein with ubiquitin like domain 1)
- GATA2 (GATA binding protein 2)
- NKX3-1 (NK3 homeobox 1)
- PEG3 (paternally expressed 3)
- TGIF1 (TGFB induced factor homeobox 1)
- BASP1 (brain abundant membrane attached signal protein 1)
- TBP (TATA-box binding protein)
- ZFP36L2 (ZFP36 like 2 zinc finger CCCH-type)
- TOB2 (transducer of ERBB2, 2)
- TFAP2C (transcription factor AP-2 gamma)
- LDLR (low density lipoprotein receptor)
- DUSP5 (dual specificity phosphatase 5)
- ENC1 (ectodermal-neural cortex 1)
- SPOCK1 (SPARC (osteonectin), cwcv and kazal like domains proteoglycan 1)
- HES1 (hes family bHLH transcription factor 1)
- CCNE2 (cyclin E2)
- FOSL1 (FOS like 1, AP-1 transcription factor subunit)
- HILPDA (hypoxia inducible lipid droplet associated)
- TNFRSF11B (TNF receptor superfamily member 11b)
- ZFP36L1 (ZFP36 like 1 zinc finger CCCH-type)
- DDIT4 (DNA damage inducible transcript 4)
- CEBPB (CCAAT enhancer binding protein beta)
- HSPA8 (heat shock protein family A (Hsp70) member 8)
- ATF3 (activating transcription factor 3)
- XBP1 (X-box binding protein 1)
- KLF6 (KLF transcription factor 6)
- BAMBI (BMP and activin membrane bound inhibitor)
- TBX3 (T-box transcription factor 3)
- NFIL3 (nuclear factor, interleukin 3 regulated)
- EIF5 (eukaryotic translation initiation factor 5)
- SOX4 (SRY-box transcription factor 4)
- SCGB2A2 (secretoglobin family 2A member 2)
- MAFB (MAF bZIP transcription factor B)
- EDN1 (endothelin 1)
- CITED2 (Cbp/p300 interacting transactivator with ED-rich tail 2)
- GADD45B (growth arrest and DNA damage inducible beta)
- CDC25A (cell division cycle 25A)
- PLEKHF2 (pleckstrin homology and FYVE domain containing 2)
- RPP38 (ribonuclease P/MRP subunit p38)
- NTRK2 (neurotrophic receptor tyrosine kinase 2)
- ZFP36 (ZFP36 zinc finger CCCH-type)
- RAE1 (ribonucleic acid export 1)
- WEE1 (WEE1 G2 checkpoint kinase)
- CXADR (CXADR cell adhesion molecule)
- TOB1 (transducer of ERBB2, 1)
- CBR3 (carbonyl reductase 3)
- CCN1 (cellular communication network factor 1)
- IER5 (immediate early response 5)
- ARHGAP29 (Rho GTPase activating protein 29)
- ID2 (inhibitor of DNA binding 2)
- PFKP (phosphofructokinase, platelet)
- MED17 (mediator complex subunit 17)
- HOXA5 (homeobox A5)
- JUNB (JunB proto-oncogene, AP-1 transcription factor subunit)
- DLK1 (delta like non-canonical Notch ligand 1)
- IER2 (immediate early response 2)
- LOC100505650
- BTG1 (BTG anti-proliferation factor 1)
- TIPARP (TCDD inducible poly(ADP-ribose) polymerase)
- MAT2A (methionine adenosyltransferase 2A)
- NCAM1 (neural cell adhesion molecule 1)
- MAFF (MAF bZIP transcription factor F)
- CDCA4 (cell division cycle associated 4)
- MCL1 (MCL1 apoptosis regulator, BCL2 family member)
- SPRY2 (sprouty RTK signaling antagonist 2)
